Organism: Homo sapiens
Source: Enrichr library LINCS L1000 Chem Pert
Set type: genes differentially expressed after treatment with a drug or compound
Resource: https://clue.io/

Up-regulated or higher (164):
TCF21, PRKCB, HP, MN1, NR4A2, LRRC17, CREM, IFITM2, NCAM1, BBLN, CHAC1, RPS5, FOS, ADH5, GUK1, ADD3, CPE, ATF3, NTS, MEIS1, ZNF148, ANXA1, TFPI2, ASMTL, IER3,
GPM6A, WLS, TSPAN7, KRT19, MXRA5, COG5, ETS1, PFKL, EXPH5, TMEM158, TSPAN5, HLA-G, CCND2, DACH1, ID3, ADH1B, IFIT2, G0S2, TBC1D9B, SCARB2, LAMP3, LEF1, TCF4, GUCY1A1, KCNJ2,
VPS28, PLPPR4, EGR3, ZNF264, RRP12, GADD45A, LTBP1, RHOBTB3, ALDH5A1, TSPAN13, HIP1, TRBC1, CCN1, MAOA, CTNND2, CD46, CDH11, GREM1, RAB2A, MAPKAPK3, RGS4, VTCN1, ST6GALNAC5, GADD45B, COL4A5,
JUNB, EGFL6, SHC1, CFLAR, SGPP1, MCL1, HSPA1A, ATXN1, CSPG5, SPON1, HBB, EGR1, PDIA3, BANK1, TYROBP, ETS2, GALNT12, CLEC11A, ZSCAN18, ID1, BHLHE40, MYC, SFTPA2, FMO2, CFD,
BTG2, FST, CCL8, NHERF1, STC1, MAN1A1, FOSB, CPM, SCG2, COL1A1, LYN, CILP, IL1R1, ORM1, EMP1, SLC34A2, NR4A1, SFTPB, GSTA4, GPX3, SERPINA1, DUSP1, SORD, IFITM1, SLC35A3,
FRY, GUSBP3, ID4, CITED2, ZNF331, ADCY1, PTGS1, RGS5, MDM2, MSRA, CRELD2, CYFIP2, RBP1, ITM2A, NGRN, CKAP4, PRKACB, ATP2B1, SERPING1, E2F2, FBLN1, PRKAR2B, TMSB15A, CLU, INHBA,
PTPRD, TMEM259, PTN, SUSD4, PDLIM5, CREB1, RASGRP1, LCN2, LAMP5, PLAT, NR1H2, AQP1, GLUL, SFTPC

Down-regulated or lower (98):
- ABCC3 (ATP binding cassette subfamily C member 3)
- ACSL3 (acyl-CoA synthetase long chain family member 3)
- ADORA2B (adenosine A2b receptor)
- AKAP1 (A-kinase anchoring protein 1)
- ATMIN (ATM interactor)
- ATP1B1 (ATPase Na+/K+ transporting subunit beta 1)
- BAG3 (BAG cochaperone 3)
- BST2 (bone marrow stromal cell antigen 2)
- CALML5 (calmodulin like 5)
- CCNA2 (cyclin A2)
- CCNB2 (cyclin B2)
- CD164 (CD164 molecule)
- CDC20 (cell division cycle 20)
- CDC25B (cell division cycle 25B)
- CEACAM5 (CEA cell adhesion molecule 5)
- CEP57 (centrosomal protein 57)
- CHERP (calcium homeostasis endoplasmic reticulum protein)
- CLTA (clathrin light chain A)
- CLTC (clathrin heavy chain)
- CRK (CRK proto-oncogene, adaptor protein)
- CTSH (cathepsin H)
- CXCL5 (C-X-C motif chemokine ligand 5)
- DNAJB6 (DnaJ heat shock protein family (Hsp40) member B6)
- DNTTIP2 (deoxynucleotidyltransferase terminal interacting protein 2)
- EIF2S2 (eukaryotic translation initiation factor 2 subunit beta)
- FAM13A (family with sequence similarity 13 member A)
- FCGBP (Fc gamma binding protein)
- FOSL1 (FOS like 1, AP-1 transcription factor subunit)
- FOXJ3 (forkhead box J3)
- HPGD (15-hydroxyprostaglandin dehydrogenase)
- HSPA8 (heat shock protein family A (Hsp70) member 8)
- IRS2 (insulin receptor substrate 2)
- JCHAIN (joining chain of multimeric IgA and IgM)
- JMJD6 (jumonji domain containing 6, arginine demethylase and lysine hydroxylase)
- KCNN4 (potassium calcium-activated channel subfamily N member 4)
- KRT14 (keratin 14)
- KRT17 (keratin 17)
- KRT23 (keratin 23)
- KRT6B (keratin 6B)
- LPAR6 (lysophosphatidic acid receptor 6)
- LUC7L3 (LUC7 like 3 pre-mRNA splicing factor)
- MELK (maternal embryonic leucine zipper kinase)
- MKNK2 (MAPK interacting serine/threonine kinase 2)
- MRPS35 (mitochondrial ribosomal protein S35)
- MYBPC1 (myosin binding protein C1)
- NOP56 (NOP56 ribonucleoprotein)
- NRN1 (neuritin 1)
- NUP62 (nucleoporin 62)
- NXN (nucleoredoxin)
- PANK2 (pantothenate kinase 2)
- PCLAF (PCNA clamp associated factor)
- PCNA (proliferating cell nuclear antigen)
- PFKP (phosphofructokinase, platelet)
- PI3 (peptidase inhibitor 3)
- PKM (pyruvate kinase M1/2)
- PLIN2 (perilipin 2)
- PNP (purine nucleoside phosphorylase)
- PRPF4 (pre-mRNA splicing tri-snRNP complex factor PRPF4)
- PTGDS (prostaglandin D2 synthase)
- PUF60 (poly(U) binding splicing factor 60)
- RAE1 (ribonucleic acid export 1)
- RNPS1 (RNA binding protein with serine rich domain 1)
- SERPINB5 (serpin family B member 5)
- SHB (SH2 domain containing adaptor protein B)
- SLC16A3 (solute carrier family 16 member 3)
- SNRPB (small nuclear ribonucleoprotein polypeptides B and B1)
- SNRPB2 (small nuclear ribonucleoprotein polypeptide B2)
- SNX7 (sorting nexin 7)
- SOX9 (SRY-box transcription factor 9)
- SPINK1 (serine peptidase inhibitor Kazal type 1)
- ST3GAL6 (ST3 beta-galactoside alpha-2,3-sialyltransferase 6)
- STAP1 (signal transducing adaptor family member 1)
- STOML2 (stomatin like 2)
- SYNCRIP (synaptotagmin binding cytoplasmic RNA interacting protein)
- TBC1D4 (TBC1 domain family member 4)
- TBL1XR1 (TBL1X/Y related 1)
- TCN1 (transcobalamin 1)
- TFAP2B (transcription factor AP-2 beta)
- TFB2M (transcription factor B2, mitochondrial)
- TIMM17A (translocase of inner mitochondrial membrane 17A)
- TIMM9 (translocase of inner mitochondrial membrane 9)
- TM4SF1 (transmembrane 4 L six family member 1)
- TM9SF3 (transmembrane 9 superfamily member 3)
- TNFRSF10B (TNF receptor superfamily member 10b)
- TOB1 (transducer of ERBB2, 1)
- TUBA4A (tubulin alpha 4a)
- TUBB2A (tubulin beta 2A class IIa)
- TXLNA (taxilin alpha)
- TYMS (thymidylate synthetase)
- UBAP2 (ubiquitin associated protein 2)
- VCAM1 (vascular cell adhesion molecule 1)
- VDAC1 (voltage dependent anion channel 1)
- VGLL4 (vestigial like family member 4)
- YTHDF1 (YTH N6-methyladenosine RNA binding protein F1)
- ZBTB18 (zinc finger and BTB domain containing 18)
- ZDHHC7 (zDHHC palmitoyltransferase 7)
- ZMYM2 (zinc finger MYM-type containing 2)
- ZNF395 (zinc finger protein 395)

Set: LJP007 A375 24H-dinaciclib-0.37
